Gene list: Berbamine (dihydrochloride)_HS-578T
Species: Homo sapiens
Database: Harmonizome dataset Tahoe Therapeutics Tahoe 100M Perturbation Atlas
Description: Berbamine (dihydrochloride) perturbation in HS-578T cell line (Tahoe Therapeutics)
Set type: drug perturbation
Association: gene-drug perturbation associations by differential expression of gene following drug perturbation
Measurement: gene expression by RNA-seq

Increased expression (100):
- IGFBP3 (insulin like growth factor binding protein 3)
- FN1 (fibronectin 1)
- COL6A3 (collagen type VI alpha 3 chain)
- HMGCS1 (3-hydroxy-3-methylglutaryl-CoA synthase 1)
- SCD (stearoyl-CoA desaturase)
- NDRG1 (N-myc downstream regulated 1)
- ENO1 (enolase 1)
- SQLE (squalene epoxidase)
- VIM (vimentin)
- INSIG1 (insulin induced gene 1)
- FTH1 (ferritin heavy chain 1)
- CYP51A1 (cytochrome P450 family 51 subfamily A member 1)
- NKAIN3 (sodium/potassium transporting ATPase interacting 3)
- PDIA3 (protein disulfide isomerase family A member 3)
- ITGB1 (integrin subunit beta 1)
- FDFT1 (farnesyl-diphosphate farnesyltransferase 1)
- MSMO1 (methylsterol monooxygenase 1)
- SREBF2 (sterol regulatory element binding transcription factor 2)
- HMGCR (3-hydroxy-3-methylglutaryl-CoA reductase)
- DPYSL2 (dihydropyrimidinase like 2)
- EGR1 (early growth response 1)
- TIMP3 (TIMP metallopeptidase inhibitor 3)
- PPP1R15A (protein phosphatase 1 regulatory subunit 15A)
- CXCL8 (C-X-C motif chemokine ligand 8)
- F3 (coagulation factor III, tissue factor)
- KCNMA1 (potassium calcium-activated channel subfamily M alpha 1)
- FDPS (farnesyl diphosphate synthase)
- PABPC1 (poly(A) binding protein cytoplasmic 1)
- NPC1 (NPC intracellular cholesterol transporter 1)
- HNRNPA2B1 (heterogeneous nuclear ribonucleoprotein A2/B1)
- LGALS1 (galectin 1)
- ANXA2 (annexin A2)
- P4HB (prolyl 4-hydroxylase subunit beta)
- BHLHE40 (basic helix-loop-helix family member e40)
- ERO1A (endoplasmic reticulum oxidoreductase 1 alpha)
- CALR (calreticulin)
- BNIP3L (BCL2 interacting protein 3 like)
- CAMTA1 (calmodulin binding transcription activator 1)
- CADM1 (cell adhesion molecule 1)
- YWHAZ (tyrosine 3-monooxygenase/tryptophan 5-monooxygenase activation protein zeta)
- NAV2 (neuron navigator 2)
- HSP90AB1 (heat shock protein 90 alpha family class B member 1)
- GSK3B (glycogen synthase kinase 3 beta)
- YBX1 (Y-box binding protein 1)
- IDI1 (isopentenyl-diphosphate delta isomerase 1)
- GBE1 (1,4-alpha-glucan branching enzyme 1)
- SOD2 (superoxide dismutase 2)
- ACSS2 (acyl-CoA synthetase short chain family member 2)
- RPL23 (ribosomal protein L23)
- PKM (pyruvate kinase M1/2)
- RERE (arginine-glutamic acid dipeptide repeats)
- HDAC9 (histone deacetylase 9)
- ACSL3 (acyl-CoA synthetase long chain family member 3)
- LIPG (lipase G, endothelial type)
- MRPS6 (mitochondrial ribosomal protein S6)
- SOAT2 (sterol O-acyltransferase 2)
- FNDC3B (fibronectin type III domain containing 3B)
- CLIC4 (CLIC family member 4)
- SQSTM1 (sequestosome 1)
- ELOVL5 (ELOVL fatty acid elongase 5)
- GPC6 (glypican 6)
- ZFAND3 (zinc finger AN1-type containing 3)
- WAC (WW domain containing adaptor with coiled-coil)
- ACACA (acetyl-CoA carboxylase alpha)
- PANK3 (pantothenate kinase 3)
- ANKRD11 (ankyrin repeat domain 11)
- TFG (trafficking from ER to golgi regulator)
- DCBLD2 (discoidin, CUB and LCCL domain containing 2)
- RND3 (Rho family GTPase 3)
- AFF4 (ALF transcription elongation factor 4)
- DHCR24 (24-dehydrocholesterol reductase)
- MMAB (metabolism of cobalamin associated B)
- RPLP0 (ribosomal protein lateral stalk subunit P0)
- KAZN (kazrin, periplakin interacting protein)
- HSD17B12 (hydroxysteroid 17-beta dehydrogenase 12)
- FOSL1 (FOS like 1, AP-1 transcription factor subunit)
- PHLDA1 (pleckstrin homology like domain family A member 1)
- APLP2 (amyloid beta precursor like protein 2)
- ARIH1 (ariadne RBR E3 ubiquitin protein ligase 1)
- SPOCK1 (SPARC (osteonectin), cwcv and kazal like domains proteoglycan 1)
- AP2M1 (adaptor related protein complex 2 subunit mu 1)
- HYOU1 (hypoxia up-regulated 1)
- PDIA6 (protein disulfide isomerase family A member 6)
- HSPA9 (heat shock protein family A (Hsp70) member 9)
- BBX (BBX high mobility group box domain containing)
- SRRM2 (serine/arginine repetitive matrix 2)
- RPS6KA3 (ribosomal protein S6 kinase A3)
- TMEM41B (transmembrane protein 41B)
- CEMIP (cell migration inducing hyaluronidase 1)
- CD109 (CD109 molecule)
- GPHN (gephyrin)
- UBR5 (ubiquitin protein ligase E3 component n-recognin 5)
- OSBPL9 (oxysterol binding protein like 9)
- KLF10 (KLF transcription factor 10)
- GFPT1 (glutamine--fructose-6-phosphate transaminase 1)
- ADAM17 (ADAM metallopeptidase domain 17)
- HLA-C (major histocompatibility complex, class I, C)
- PLEC (plectin)
- KLHL24 (kelch like family member 24)
- RBPJ (recombination signal binding protein for immunoglobulin kappa J region)

Decreased expression (100):
MT2A, COL1A1, EXT1, GAPDH, SPARC, PSD3, TGFBI, STC1, COL1A2, TRIO, CD44, TFPI, HMGA2, MT1X, PARP14, ITGA2, WWTR1, ZBTB20, SERPINE1, HLA-B, LTBP1, PDE10A, DST, PDE3A, ERRFI1,
GLIS3, DPYSL3, LOXL2, CALD1, NPM1, RRBP1, ECE1, LDHA, LOX, HSPA5, SLC25A37, MAML2, MARCKS, ITGA5, MTSS1, PPFIBP1, ASPH, CAVIN1, SDC2, TPT1, PAPPA, COL5A1, HSP90B1, HAS2, PDE4D,
SMAD3, RBM39, NALF1, RPS2, ADAMTS6, NKTR, LUC7L3, RBMS3, MBD5, PHLDB2, TPM1, FRMD4A, SPIDR, ANKRD12, PLAUR, VCAN, DDX17, SLC22A23, SAMD9, PTMA, PTK2, MICAL2, RPL38, WSB1, BBS9,
MYO9B, ATP13A3, TMEM158, IFNGR1, COL6A1, ANTXR2, SRGAP1, SVIL, FYN, MAP4, ALCAM, VEGFA, EBF1, ICAM1, FCHSD2, ANKRD36, JAG1, IFI6, AKAP9, EIF1, ASCC3, STAT1, PTN, RPL32, IFIT3
